# CPC001 HCC515 24H-gr 32191 hydrochloride-10.0

Organism: Homo sapiens
Source: Enrichr library LINCS L1000 Chem Pert
Set type: genes differentially expressed after treatment with a drug or compound
Resource: https://clue.io/

Up-regulated or higher (177):
AASS, ABCB6, ABCF2, ABHD6, ACAA2, ACD, AHCYL2, AKR1A1, ALDH1L1, APMAP, ARHGEF4, ATP6V0A1, BCAR3, BCLAF1, BICD2, BNIP3, BRD3OS, CAD, CAPRIN1, CAST, CCDC30, CCND2, CD163, CD200, CD4,
CDC14B, CDH3, CDK7, CEP76, COPS7B, COPS8, CPD, CPSF4, CRTAP, CTSE, CXCR5, CYP2E1, DBI, DBP, DECR2, DNMT1, DTNA, DUSP7, EI24, ENTREP3, EPHX2, EPS8, FERMT2, FGFR4, FOXM1,
FSD1, GCLC, GFUS, GMFB, GOLT1B, GRB7, GRIK1, GTPBP8, HAVCR1, HLA-DRA, IER3, IFNA14, IFT122, IFT81, IGHM, IGHMBP2, IL16, IL1R2, IL22RA1, IMPG1, INPP5B, IPO7, IPPK, IQSEC3, ITGA4,
ITGB1BP1, ITGBL1, ITPR1, JAG2, KAZN, KCNK15, KCNQ2, KLHL27, KLHL9, KNG1, KRT19P2, LAMA2, LGALS8, LGI2, LGR4, LMNB2, LMO4, LY75, MAB21L1, MAPK14, MARS1, MEAK7, MLEC, MPP3, MPZL1,
MTMR4, NCAPD2, NCKAP1, NEUROD6, NFKBIB, NFKBIE, NOX1, NPBWR2, NPEPL1, NPHP4, NPM1, NPR1, NPRL3, NRIP3, NRXN2, NRXN3, NTRK2, P2RY2, PATJ, PCBD1, PKLR, PLA2G2E, PLCE1, PMP22, POGLUT2,
PRAF2, PRDM16, PRKX, PRPF18, PRR16, RBKS, REEP4, RELB, RNF19B, RPA1, RPAIN, RPL28, RREB1, RTN3, SASH3, SFRP1, SH2D3A, SIGLEC8, SMPD1, SNX11, SOS2, STK17A, SUB1, SYT1, SYT11,
TADA3, TAF6, TAPBPL, TAX1BP1, TBC1D1, TBX10, TCF12, TCP10L3, TCP11L1, TGM2, TIMP3, TJAP1, TM4SF1, TM6SF1, TMEM161A, TNFRSF9, TSKU, UCP3, WASHC3, WSB1, XK, XPNPEP1, YME1L1, YRDC, ZBTB24,
ZCCHC24, ZNF10

Down-regulated or lower (111):
FKBP8, COL8A1, ZNF862, CSPG4, KDELR2, ALDH3A2, F11R, APEH, AKAP1, FRS2, NXT1, AP1M2, ATP2C1, HLF, CREB1, DICER1, PARP2, HLTF, CEBPE, PRB1, ATXN7L1, ALDH6A1, EGFR, ATP4A, ASMT,
FADS3, CHKA, ARHGEF6, ATP6V1F, EXT2, DPYD, PLA2G15, RRN3, HFE, ASIC2, ID2, CCDC106, DSCR4, CLDN7, BRCA1, CDK2, TNFRSF4, BABAM2, DIP2A, BEX4, CACTIN, ARHGAP15, BTC, ADAP2, SPX,
CASP10, PRKACA, C2orf72, DNAJC9, EHD1, PPIG, AQP5, HPCAL4, ZNF287, CPNE6, FASTKD2, EGR4, ADD3, NEDD4L, ZNF821, CIB2, ATF4, KCNJ5, CADM4, PVRIG, NTRK2, DHRS7B, CEP83, HDLBP, QTMAN,
HADHB, YJU2, DLEC1, ADCY2, CENPS, CSNK2A1, ZNF91, GOLGB1, ARID1A, CYP17A1, GSK3A, FAM163A, FDPS, SLC25A16, CD86, DRD1, GNB5, EIF2D, ARL2BP, DHRS2, ATP6V0A2, IGL, AKR1C1, ATP6V1D, PPP1R17,
CREBZF, EML3, CREBBP, DDX23, ACACB, AP4E1, C10orf95, ERBB3, RALGDS, ARHGAP35, CASP2
